Organism: Homo sapiens
Source: Harmonizome dataset LINCS L1000 CMAP Signatures of Differentially Expressed Genes for Small Molecules
Set type: small molecule perturbation
Association: gene-small molecule associations by differential expression of gene following small molecule perturbation
Measurement: gene expression by L1000 assay

Increased expression (77):
1060P11.3, ABCA1, ACTN1, AKAP12, ATP8B1, BBX, BGN, CCN2, CD55, COL11A1, CRISP3, CXCL8, DAB2, DDX21, DKK1, DUSP6, EGR1, EGR3, FLNA, FN1, GBP2, GPATCH8, HAPLN1, IGFBP1, INHBA,
IRS2, ITGA10, ITGB5, KCTD12, KLF9, KRT18, KRT7, LEPROT, LRRFIP1, MAFF, MAMLD1, MBNL1, MERTK, MFAP5, MGLL, MGP, MMP7, MT1X, NPIPB3, NR1D2, NR4A2, PAWR, PDLIM5, PFKL, PIGP,
PLAT, PSCA, PYGB, RGS4, RGS5, RSRP1, S100P, SAMD4A, SAT1, SERPINA1, SERPINE1, SMAD3, SNRPE, SPTAN1, SQSTM1, SRSF11, THBS2, TJP2, TLR4, TM4SF4, TPM1, TPP1, TXNIP, VAPB, VAT1,
VCL, WDR45

Decreased expression (75):
AUTS2, BACE2, BIRC5, C1S, CA12, CCNA2, CDC25A, CEBPA, CEP15, CETN2, CRYBG1, CSTA, CXCL13, CYB5A, DACH1, DBI, DDIT4, DHCR24, DHCR7, EBP, EFEMP1, ENPP2, EPB41L4B, FEN1, FST,
FTH1, GALNT3, H2AX, HMGCS1, HMGN3, HMOX1, HPGD, ID1, IDH2, IDI1, IMPA2, LAMA3, MAD2L1, MB, MDFIC, MEIS2, MREG, MSMO1, NAT1, NEB, NEFH, NEK2, NR2F1, NREP, P3H2,
PHGDH, PI3, POLE2, PRDX6, PTGER4, RAD51C, RND3, SCD, SERPINE2, SHB, SKP2, SMYD3, SORL1, SPTSSA, SQLE, SUPV3L1, TCIM, TOB1, TOP2A, TPSAB1, TPSB2, TSPAN8, TUBA4A, UGDH, WNT5A

Gene list: BRD-A45498368_WYE-125132_HEPG2_24_h_0.12_um
